Set: topiramate-915
Species: Homo sapiens
Database: Harmonizome dataset CMAP Signatures of Differentially Expressed Genes for Small Molecules
Set type: small molecule perturbation
Association: gene-small molecule associations by differential expression of gene following small molecule perturbation
Measurement: gene expression by microarray

Increased expression (97):
AAK1, ABHD18, ADCK2, AHCYL2, APAF1, APBB2, APC, APPBP2, BCORL1, BTF3P12, C10orf95, CCNT2, CCP110, CDC25C, CEP131, CEP290, CLBA1, CRYBB2P1, CTIF, CXCL8, DBT, DCX, DFFB, DIAPH1, FANCA,
FAS, FOXJ3, FZD1, GID4, GNG4, GOLGA2, GOLGA4, GON4L, GSK3A, H4C8, HFE, INPP5B, ITPR1, KANSL1L, KIAA0894, KLF11, KLHL21, LIN7A, LOC399491, MAP4, MRM1, MUC1, NAAA, NCAM2, NEBL,
NF1, NFATC2IP, NFIB, NFKBIB, NPEPPS, PATJ, PIN4, PKD2L2, PLK4, PPP4R3B, PPP5C, PTPN2, RABGAP1, REPS1, RGS12, RNASEL, RNF126P1, RNF216, RPS28, SCAI, SEMA3F, SERPINA1, SIPA1L3, SMG1, SMG7,
SOX4, SPAM1, STAM2, STK11, SUMO1, SUZ12P1, TAOK1, THBS3, TM2D1, TMPRSS3, TNFAIP3, TTLL3, URGCP, VLDLR, VPS33A, WNK1, YARS2, ZMYND8, ZNF14, ZNF227, ZNF268, ZNF639

Decreased expression (98):
- A4GALT (alpha 1,4-galactosyltransferase (P1PK blood group))
- ACADSB (acyl-CoA dehydrogenase short/branched chain)
- ACSF2 (acyl-CoA synthetase family member 2)
- ACTL8 (actin like 8)
- AGO1 (argonaute RISC component 1)
- ALG12 (ALG12 alpha-1,6-mannosyltransferase)
- ANKRD40 (ankyrin repeat domain 40)
- ANPEP (alanyl aminopeptidase, membrane)
- APLP1 (amyloid beta precursor like protein 1)
- ARHGEF10L (Rho guanine nucleotide exchange factor 10 like)
- ARHGEF17 (Rho guanine nucleotide exchange factor 17)
- ARHGEF6 (Rac/Cdc42 guanine nucleotide exchange factor 6)
- ASPHD1 (aspartate beta-hydroxylase domain containing 1)
- BAHD1 (bromo adjacent homology domain containing 1)
- BICRA (BRD4 interacting chromatin remodeling complex associated protein)
- BPHL (biphenyl hydrolase like)
- C5AR2 (complement C5a receptor 2)
- CDC42EP1 (CDC42 effector protein 1)
- CDK20 (cyclin dependent kinase 20)
- CENPO (centromere protein O)
- CHML (CHM like Rab escort protein)
- CORT (cortistatin)
- CPTP (ceramide-1-phosphate transfer protein)
- CRIP1 (cysteine rich protein 1)
- CTC1 (CST telomere replication complex component 1)
- DIP2A (DIP2 acetate--CoA ligase A)
- DMTN (dematin actin binding protein)
- DNM1 (dynamin 1)
- DSE (dermatan sulfate epimerase)
- DYRK3 (dual specificity tyrosine phosphorylation regulated kinase 3)
- EGFL7 (EGF like domain multiple 7)
- EHHADH (enoyl-CoA hydratase and 3-hydroxyacyl CoA dehydrogenase)
- EIF2AK2 (eukaryotic translation initiation factor 2 alpha kinase 2)
- ELOVL4 (ELOVL fatty acid elongase 4)
- FAM53B (family with sequence similarity 53 member B)
- FBRS (fibrosin)
- FLJ22184
- FLT4 (fms related receptor tyrosine kinase 4)
- FOSL1 (FOS like 1, AP-1 transcription factor subunit)
- GNA14 (G protein subunit alpha 14)
- GNAZ (G protein subunit alpha z)
- GPR37L1 (G protein-coupled receptor 37 like 1)
- HDAC7 (histone deacetylase 7)
- HLA-J (major histocompatibility complex, class I, J (pseudogene))
- IFT81 (intraflagellar transport 81)
- IRF2BP1 (interferon regulatory factor 2 binding protein 1)
- KDM5C (lysine demethylase 5C)
- KDM8 (lysine demethylase 8 (putative))
- KRT15 (keratin 15)
- KYAT1 (kynurenine aminotransferase 1)
- LIME1 (Lck interacting transmembrane adaptor 1)
- LRRC49 (leucine rich repeat containing 49)
- LSM14B (LSM family member 14B)
- LY6D (lymphocyte antigen 6 family member D)
- MAP3K2 (mitogen-activated protein kinase kinase kinase 2)
- MAPKBP1 (mitogen-activated protein kinase binding protein 1)
- MCOLN1 (mucolipin TRP cation channel 1)
- MRPL52 (mitochondrial ribosomal protein L52)
- NAG18
- NLRX1 (NLR family member X1)
- OFD1 (OFD1 centriole and centriolar satellite protein)
- PCDHB3 (protocadherin beta 3)
- PDE6B (phosphodiesterase 6B)
- PDK1 (pyruvate dehydrogenase kinase 1)
- PELI1 (pellino E3 ubiquitin protein ligase 1)
- PMP22 (peripheral myelin protein 22)
- POLH (DNA polymerase eta)
- PRB3 (proline rich protein BstNI subfamily 3)
- PRPH (peripherin)
- RAB11FIP5 (RAB11 family interacting protein 5)
- RAB33B (RAB33B, member RAS oncogene family)
- RAPSN (receptor associated protein of the synapse)
- RBL1 (RB transcriptional corepressor like 1)
- RHOBTB2 (Rho related BTB domain containing 2)
- RNF39 (ring finger protein 39)
- ROBO1 (roundabout guidance receptor 1)
- RTL10 (retrotransposon Gag like 10)
- SAMD9 (sterile alpha motif domain containing 9)
- SCGB2A2 (secretoglobin family 2A member 2)
- SCN1B (sodium voltage-gated channel beta subunit 1)
- SERPINA5 (serpin family A member 5)
- SGTA (small glutamine rich tetratricopeptide repeat co-chaperone alpha)
- SLC2A8 (solute carrier family 2 member 8)
- SLC39A7 (solute carrier family 39 member 7)
- SLC8B1 (solute carrier family 8 member B1)
- SPSB1 (splA/ryanodine receptor domain and SOCS box containing 1)
- STX5 (syntaxin 5)
- TDRD1 (tudor domain containing 1)
- TGFB3 (transforming growth factor beta 3)
- TMEM51 (transmembrane protein 51)
- TUT1 (terminal uridylyl transferase 1, U6 snRNA-specific)
- USB1 (U6 snRNA biogenesis phosphodiesterase 1)
- VEGFC (vascular endothelial growth factor C)
- WDR91 (WD repeat domain 91)
- ZCWPW1 (zinc finger CW-type and PWWP domain containing 1)
- ZNF34 (zinc finger protein 34)
- ZNF551 (zinc finger protein 551)
- ZNHIT2 (zinc finger HIT-type containing 2)
